Organism: Homo sapiens
Source: Harmonizome dataset LINCS L1000 CMAP Signatures of Differentially Expressed Genes for Small Molecules
Set type: small molecule perturbation
Association: gene-small molecule associations by differential expression of gene following small molecule perturbation
Measurement: gene expression by L1000 assay

Increased expression (69):
1060P11.3, ADH1B, ALDH1A1, ALDOB, ANPEP, APOD, ARHGEF2, ASNS, ATF3, ATF4, ATP2B1, BCAT1, CAMK2N1, CBS, CES1, CHRDL1, CSTA, DACH1, DCUN1D4, DDIT4, EFHD1, EIF4EBP1, H2AC6, HLA-DQA1, IGFBP1,
INSM1, KLF9, KRT18, LOX, LPL, MAOA, MAP2K5, MARS1, MME, MTHFD2, MTUS1, MYO10, NOVA1, OGT, PAN2, PCK1, PCK2, PDGFA, PELI2, PHGDH, PIP, PLAC8, PON3, PRKACB, PRKAR2B,
PSAT1, RBP4, RCN1, SHMT2, SHTN1, SLC7A1, SLC7A11, SNHG32, SRC, STEAP1, STXBP2, TCTA, THBS1, TRIM2, TSC22D1, UGT2B28, WARS1, XIST, YARS1

Decreased expression (43):
ABCC5, CADM1, CD24, CTSV, CX3CR1, CXCL8, CYP51A1, EXOSC4, FBN1, FDFT1, GALNT3, GJA1, GLO1, HMGCR, HMGCS1, HOPX, HSPA2, KIT, KRT17, KRT6A, KRT6B, LGALS1, LOC100505650, MSMO1, MYH11,
PAM, PKP1, PRDX2, RBPMS, RPS4Y1, S100A2, S100A4, SERPINE2, SERPINI1, SFN, SOX4, SPRR1A, SPRR1B, SQLE, TAGLN, TNC, TPD52L2, VSNL1

Gene set: BRD-K93123848_RAF 265_HEPG2_24_h_0.37_um
